# CPC012 A375 6H-BRD-A41250203-10.0

Organism: Homo sapiens
Source: Enrichr library LINCS L1000 Chem Pert
Set type: genes differentially expressed after treatment with a drug or compound
Resource: https://clue.io/

Up-regulated or higher (168):
AASS, ABCF2, ABR, ACTL7A, ADCYAP1, ADH5, AGO2, ALDH1A3, ALG12, ANK1, ANKRD10, AP2S1, APOE, AQP1, ARG2, ASRGL1, ATP2C1, AURKA, BCL7C, BTNL2, C11orf71, C1orf116, C5, C6orf62, CAT,
CCDC59, CCNC, CCND2, CD44, CD8B, CDC45, CEP104, CFH, CLCNKB, CNOT3, CNTN1, COIL, COLEC12, CRKL, CTF1, DCLK1, DCTN5, DICER1, EI24, ELAC2, ELF5, EPOR, ERC2, ERG, ETV2,
FBXL12, FOXC2, GAPDH, GPAA1, GPR22, GPR65, H2BC4, HEMK1, HERC6, HNF4G, HOMER2, HSP90B1, HSPG2, IFI44L, IFT81, IGFBP1, IGHM, IL1R2, IL27RA, INKA2, ISG20L2, ISL1, ISYNA1, KAT7, KHDRBS3,
LAP3, LIMCH1, LOX, MAGOHB, MAU2, MELK, MNAT1, NABP2, NPEPL1, NPTN, NPTX1, NR0B1, NR0B2, NREP, NRG1, ODR4, OR10H2, P4HA2, PAGR1, PARD3, PCDH7, PHGDH, PKLR, PLCB3, PLSCR2,
PLXDC1, PLXNA1, PNLIPRP2, PODXL, POLD4, POLR3F, POU3F2, PPAN, PPP1R14B, PPP2R2D, PRC1, PRCP, PRPF18, PRPSAP2, PRX, PRY, PTK2B, RAB2A, RAD50, RASL12, REEP4, REG1CP, RFPL2, RFX1, RGS5,
RHOV, RIMS2, RNASEH2A, RPA1, RPL18, RREB1, SERPINB13, SIKE1, SLC17A2, SLC22A1, SLC29A1, SLC30A10, SLC3A2, SNAPC3, SOD2, SOX11, SPINK2, SPPL2B, SQLE, SRC, SRGN, SSTR3, SUV39H1, SZRD1, TAF1A,
TCP10L3, TJAP1, TM4SF1, TMEM97, TOX4, UBAP2L, UBE2C, UBQLN2, UTP25, VEGFA, WASHC3, WASHC4, XK, ZFAND5, ZNF586, ZWILCH, ZXDB, ZXDC

Down-regulated or lower (74):
- ZMYM2 (zinc finger MYM-type containing 2)
- AP1M2 (adaptor related protein complex 1 subunit mu 2)
- AGK (acylglycerol kinase)
- DCP1A (decapping mRNA 1A)
- FXYD6 (FXYD domain containing ion transport regulator 6)
- CCDC106 (coiled-coil domain containing 106)
- SLC75A1 (solute carrier family 75 member 1)
- ATP2C1 (ATPase secretory pathway Ca2+ transporting 1)
- ABCG1 (ATP binding cassette subfamily G member 1)
- H2BC8 (H2B clustered histone 8)
- CBS (cystathionine beta-synthase)
- DYRK1B (dual specificity tyrosine phosphorylation regulated kinase 1B)
- PGRMC1 (progesterone receptor membrane component 1)
- EGFR (epidermal growth factor receptor)
- AKR1C1 (aldo-keto reductase family 1 member C1)
- DNAH17 (dynein axonemal heavy chain 17)
- EHMT1 (euchromatic histone lysine methyltransferase 1)
- CCDC33 (coiled-coil domain containing 33)
- DHRS2 (dehydrogenase/reductase 2)
- GRIK3 (glutamate ionotropic receptor kainate type subunit 3)
- TMEM230 (transmembrane protein 230)
- CREB3L1 (cAMP responsive element binding protein 3 like 1)
- PSMG1 (proteasome assembly chaperone 1)
- GUF1 (GTP binding elongation factor GUF1)
- BAHCC1 (BAH domain and coiled-coil containing 1)
- CHIC2 (cysteine rich hydrophobic domain 2)
- ZNF821 (zinc finger protein 821)
- HSD17B12 (hydroxysteroid 17-beta dehydrogenase 12)
- ZNF83 (zinc finger protein 83)
- PSMB10 (proteasome 20S subunit beta 10)
- CES2 (carboxylesterase 2)
- FKBP4 (FKBP prolyl isomerase 4)
- USP6NL (USP6 N-terminal like)
- TXNL4B (thioredoxin like 4B)
- HLA-DMA (major histocompatibility complex, class II, DM alpha)
- NPRL2 (NPR2 like, GATOR1 complex subunit)
- HS3ST1 (heparan sulfate-glucosamine 3-sulfotransferase 1)
- GFER (growth factor, augmenter of liver regeneration)
- BNIP3L (BCL2 interacting protein 3 like)
- DCLK2 (doublecortin like kinase 2)
- TNFRSF4 (TNF receptor superfamily member 4)
- DNAJC2 (DnaJ heat shock protein family (Hsp40) member C2)
- CHN2 (chimerin 2)
- FDFT1 (farnesyl-diphosphate farnesyltransferase 1)
- GINS3 (GINS complex subunit 3)
- DDX3X (DEAD-box helicase 3 X-linked)
- CDK5RAP3 (CDK5 regulatory subunit associated protein 3)
- MTERF3 (mitochondrial transcription termination factor 3)
- CHM (CHM Rab escort protein)
- STAT5B (signal transducer and activator of transcription 5B)
- CDC34 (cell division cycle 34, ubiquitin conjugating enzyme)
- ASCL1 (achaete-scute family bHLH transcription factor 1)
- NRAS (NRAS proto-oncogene, GTPase)
- ARL1 (ARF like GTPase 1)
- ATG9A (autophagy related 9A)
- COPB2 (coat protein complex I subunit beta 2)
- GRB10 (growth factor receptor bound protein 10)
- DCPS (decapping enzyme, scavenger)
- CASKIN2 (CASK interacting protein 2)
- KIF14 (kinesin family member 14)
- CCL5 (C-C motif chemokine ligand 5)
- CDK10 (cyclin dependent kinase 10)
- LPGAT1 (lysophosphatidylglycerol acyltransferase 1)
- CCDC40 (coiled-coil domain 40 molecular ruler complex subunit)
- CCN2 (cellular communication network factor 2)
- HAND2 (heart and neural crest derivatives expressed 2)
- ATP6V1C1 (ATPase H+ transporting V1 subunit C1)
- GATA2 (GATA binding protein 2)
- ATP2B1 (ATPase plasma membrane Ca2+ transporting 1)
- POP4 (POP4 ribonuclease P/MRP subunit)
- RAC2 (Rac family small GTPase 2)
- SESN1 (sestrin 1)
- HSP90AB1 (heat shock protein 90 alpha family class B member 1)
- MAPKAPK2 (MAPK activated protein kinase 2)
